# BRD-A77216878_manumycin A_T3M10_6.0_h_10.0_um

Organism: Homo sapiens
Source: Harmonizome dataset LINCS L1000 CMAP Signatures of Differentially Expressed Genes for Small Molecules
Set type: small molecule perturbation
Association: gene-small molecule associations by differential expression of gene following small molecule perturbation
Measurement: gene expression by L1000 assay

Increased expression (87):
1060P11.3, ATF3, BAG3, BANK1, BCL6, CADM1, CASP2, CCNL1, CDC42, CDKN1A, CHAC1, CHIC2, CHORDC1, CLC, CLU, COCH, CYBB, DDIT3, DNAJA1, DNAJB1, DNAJB9, DUSP1, DUSP10, EAF2, EDNRA,
EDNRB, EGR1, FOS, FOSB, GADD45B, GATA2, GNAS, GPER1, GULP1, H2BC8, HERPUD1, HMGCS1, HMOX1, HNRNPH1, HSPA1A, HSPA4L, HSPA5, HSPA6, HSPB8, HSPD1, HSPH1, ID1, ID2, IFRD1, IGKC,
IGKV1-5, IGKV4-1, IGL, IL18, JCHAIN, JMJD6, KLF4, KLHL21, MSX1, NPL, NR4A2, NRIP1, NUDT9, NUTF2, OSER1, PAWR, PCP4, PDZD8, PLXNC1, PMAIP1, PPP1R15A, PPP2R3C, PRG2, RAD9A, RGS2,
RUBCNL, SLC38A2, SRSF6, SSR3, TARBP1, TBPL1, THAP11, TRIB1, TSC22D2, ZFP36, ZNF274, ZNF394

Decreased expression (48):
ADIPOQ AK4 AKR1C3 BST2 CA12 CBR3 CCL20 CCNF CD36 CPS1 CXCL2 CXCL8 DUOX2 DUSP4 FABP4 FBN1 G0S2 GABRP GAL GPRC5B GPX2 IER3 IGFBP5 KIF20A LAMP3
LPL MGLL MGP MT1E NFKBIA NQO1 NR2F6 OASL PIN1 PLIN1 POSTN PSD3 PTX3 RHOBTB3 RRS1 SCGB2A2 SFRP1 SLC16A3 SUV39H1 TFF1 TGOLN2 TSKU ZBTB18
